Ezatiostat
Homo sapiens, Harmonizome dataset DeepCoverMOA Drug Mechanisms of Action

Link: https://pubchem.ncbi.nlm.nih.gov/compound/5310939
Set type: drug perturbation
Association: gene-small molecule associations by differential expression of gene following small molecule perturbation
Measurement: protein expression by mass spectrometry

High expression (100):
- SYN2 (synapsin II)
- HBB (hemoglobin subunit beta)
- NF1 (neurofibromin 1)
- PIP (prolactin induced protein)
- MYH13 (myosin heavy chain 13)
- GREB1 (growth regulating estrogen receptor binding 1)
- BACH2 (BACH transcriptional regulator 2)
- KMT2B (lysine methyltransferase 2B)
- AKAP6 (A-kinase anchoring protein 6)
- RMDN2 (regulator of microtubule dynamics 2)
- LSM11 (LSM11, U7 small nuclear RNA associated)
- DMTF1 (cyclin D binding myb like transcription factor 1)
- KDM6A (lysine demethylase 6A)
- MAP3K1 (mitogen-activated protein kinase kinase kinase 1)
- ZNF740 (zinc finger protein 740)
- C4BPA (complement component 4 binding protein alpha)
- SET (SET nuclear proto-oncogene)
- MLLT3 (MLLT3 super elongation complex subunit)
- OPA3 (outer mitochondrial membrane lipid metabolism regulator OPA3)
- DYNLT2B (dynein light chain Tctex-type 2B)
- VSIR (V-set immunoregulatory receptor)
- HPX (hemopexin)
- PHC1 (polyhomeotic homolog 1)
- ZMAT5 (zinc finger matrin-type 5)
- POLQ (DNA polymerase theta)
- PRELID3B (PRELI domain containing 3B)
- LRRC8B (leucine rich repeat containing 8 VRAC subunit B)
- ZRSR2 (zinc finger CCCH-type, RNA binding motif and serine/arginine rich 2)
- HAS3 (hyaluronan synthase 3)
- CIC (capicua transcriptional repressor)
- TRIM41 (tripartite motif containing 41)
- HRH1 (histamine receptor H1)
- MEGF8 (multiple EGF like domains 8)
- UBN1 (ubinuclein 1)
- SLC6A8 (solute carrier family 6 member 8)
- PRKCH (protein kinase C eta)
- RMI2 (RecQ mediated genome instability 2)
- HBA1 (hemoglobin subunit alpha 1)
- CPEB2 (cytoplasmic polyadenylation element binding protein 2)
- BTBD9 (BTB domain containing 9)
- TTC39A (tetratricopeptide repeat domain 39A)
- GJC1 (gap junction protein gamma 1)
- HMBOX1 (homeobox containing 1)
- CYB5D2 (cytochrome b5 domain containing 2)
- PCGF1 (polycomb group ring finger 1)
- WDR20 (WD repeat domain 20)
- METTL26 (methyltransferase like 26)
- GAS2L1 (growth arrest specific 2 like 1)
- SFT2D3 (SFT2 domain containing 3)
- MROH6 (maestro heat like repeat family member 6)
- SIVA1 (SIVA1 apoptosis inducing factor)
- SGO1 (shugoshin 1)
- DIPK1B (divergent protein kinase domain 1B)
- ZNF175 (zinc finger protein 175)
- LSM7 (LSM7 homolog, U6 small nuclear RNA and mRNA degradation associated)
- RTL6 (retrotransposon Gag like 6)
- LRRC7 (leucine rich repeat containing 7)
- CCDC28A (coiled-coil domain containing 28A)
- PIWIL2 (piwi like RNA-mediated gene silencing 2)
- VIM (vimentin)
- DPP8 (dipeptidyl peptidase 8)
- BRWD3 (bromodomain and WD repeat domain containing 3)
- ZNF250 (zinc finger protein 250)
- WDR24 (WD repeat domain 24)
- SPRYD3 (SPRY domain containing 3)
- CIAO3 (cytosolic iron-sulfur assembly component 3)
- FUBP1 (far upstream element binding protein 1)
- VPS54 (VPS54 subunit of GARP complex)
- ABHD13 (abhydrolase domain containing 13)
- SINHCAF (SIN3-HDAC complex associated factor)
- C14orf119 (chromosome 14 open reading frame 119)
- USP12 (ubiquitin specific peptidase 12)
- NTN1 (netrin 1)
- FAT3 (FAT atypical cadherin 3)
- SEMA3F (semaphorin 3F)
- HYLS1 (HYLS1 centriolar and ciliogenesis associated)
- TMC5 (transmembrane channel like 5)
- NAGPA (N-acetylglucosamine-1-phosphodiester alpha-N-acetylglucosaminidase)
- TCF3 (transcription factor 3)
- INO80D (INO80 complex subunit D)
- IGF1R (insulin like growth factor 1 receptor)
- RAP1B (RAP1B, member of RAS oncogene family)
- PPP1R3D (protein phosphatase 1 regulatory subunit 3D)
- PLEC (plectin)
- VDR (vitamin D receptor)
- SPNS1 (SPNS lysolipid transporter 1, lysophospholipid)
- CRAMP1 (cramped chromatin regulator 1)
- ZFP37 (ZFP37 zinc finger protein)
- PLEKHJ1 (pleckstrin homology domain containing J1)
- GTF2IRD1 (GTF2I repeat domain containing 1)
- TMEM9 (transmembrane protein 9)
- NUMBL (NUMB like endocytic adaptor protein)
- SNX21 (sorting nexin family member 21)
- ARHGEF40 (Rho guanine nucleotide exchange factor 40)
- B2M (beta-2-microglobulin)
- CCDC57 (coiled-coil domain containing 57)
- BBS1 (Bardet-Biedl syndrome 1)
- BRWD1 (bromodomain and WD repeat domain containing 1)
- CEP128 (centrosomal protein 128)
- C12orf60 (chromosome 12 open reading frame 60)

Low expression (100):
- LRP1 (LDL receptor related protein 1)
- FAM20C (FAM20C golgi associated secretory pathway kinase)
- SPIDR (scaffold protein involved in DNA repair)
- RAD51D (RAD51 paralog D)
- TIGD5 (tigger transposable element derived 5)
- MXRA7 (matrix remodeling associated 7)
- VPS37C (VPS37C subunit of ESCRT-I)
- XRCC2 (X-ray repair cross complementing 2)
- NDRG2 (NDRG family member 2)
- PIK3CD (phosphatidylinositol-4,5-bisphosphate 3-kinase catalytic subunit delta)
- FAM241B (family with sequence similarity 241 member B)
- TMEM41A (transmembrane protein 41A)
- ISL2 (ISL LIM homeobox 2)
- B9D1 (B9 domain containing 1)
- MKX (mohawk homeobox)
- TBC1D12 (TBC1 domain family member 12)
- SOX12 (SRY-box transcription factor 12)
- RCAN1 (regulator of calcineurin 1)
- KDM5B (lysine demethylase 5B)
- GGT7 (gamma-glutamyltransferase 7)
- CDC42EP2 (CDC42 effector protein 2)
- TMEM222 (transmembrane protein 222)
- AMACR (alpha-methylacyl-CoA racemase)
- DNPEP (aspartyl aminopeptidase)
- ZNF428 (zinc finger protein 428)
- SCARA3 (scavenger receptor class A member 3)
- RIMOC1 (RAB7A interacting MON1-CCZ1 complex subunit 1)
- TBC1D14 (TBC1 domain family member 14)
- MINDY2 (MINDY lysine 48 deubiquitinase 2)
- CDKN1A (cyclin dependent kinase inhibitor 1A)
- RASSF7 (Ras association domain family member 7)
- GMCL1 (germ cell-less 1, spermatogenesis associated)
- ZKSCAN2 (zinc finger with KRAB and SCAN domains 2)
- RFNG (RFNG O-fucosylpeptide 3-beta-N-acetylglucosaminyltransferase)
- MKS1 (MKS transition zone complex subunit 1)
- SP2 (Sp2 transcription factor)
- CEP44 (centrosomal protein 44)
- MAP3K11 (mitogen-activated protein kinase kinase kinase 11)
- CLASP1 (cytoplasmic linker associated protein 1)
- THSD4 (thrombospondin type 1 domain containing 4)
- EPHA5 (EPH receptor A5)
- PEX19 (peroxisomal biogenesis factor 19)
- CBX7 (chromobox 7)
- INPP5E (inositol polyphosphate-5-phosphatase E)
- CEP68 (centrosomal protein 68)
- TMCO6 (transmembrane and coiled-coil domains 6)
- ZNF431 (zinc finger protein 431)
- SLC25A46 (solute carrier family 25 member 46)
- ANGPTL4 (angiopoietin like 4)
- PABIR1 (PP2A Aalpha (PPP2R1A) and B55A (PPP2R2A) interacting phosphatase regulator 1)
- ZNF444 (zinc finger protein 444)
- CCDC34 (coiled-coil domain containing 34)
- RASSF5 (Ras association domain family member 5)
- FERRY3 (FERRY endosomal RAB5 effector complex subunit 3)
- DENND4B (DENN domain containing 4B)
- GID8 (GID complex subunit 8 homolog)
- HSH2D (hematopoietic SH2 domain containing)
- CNKSR1 (connector enhancer of kinase suppressor of Ras 1)
- UBAP1 (ubiquitin associated protein 1)
- CCDC90B (coiled-coil domain containing 90B)
- OSBPL7 (oxysterol binding protein like 7)
- CASKIN1 (CASK interacting protein 1)
- ANKLE1 (ankyrin repeat and LEM domain containing 1)
- SS18L1 (SS18L1 subunit of BAF chromatin remodeling complex)
- SAYSD1 (SAYSVFN motif domain containing 1)
- FAM110C (family with sequence similarity 110 member C)
- PAIP2 (poly(A) binding protein interacting protein 2)
- MAP3K6 (mitogen-activated protein kinase kinase kinase 6)
- CC2D2A (coiled-coil and C2 domain containing 2A)
- HTD2 (hydroxyacyl-thioester dehydratase type 2)
- F13A1 (coagulation factor XIII A chain)
- COA6 (cytochrome c oxidase assembly factor 6)
- TTC17 (tetratricopeptide repeat domain 17)
- CD320 (CD320 molecule)
- ALS2CL (ALS2 C-terminal like)
- RPS4Y1 (ribosomal protein S4 Y-linked 1)
- SF3B4 (splicing factor 3b subunit 4)
- ERCC6L2 (ERCC excision repair 6 like 2)
- OPHN1 (oligophrenin 1)
- TMSB10 (thymosin beta 10)
- TOMM5 (translocase of outer mitochondrial membrane 5)
- LRP10 (LDL receptor related protein 10)
- HMGN4 (high mobility group nucleosomal binding domain 4)
- DMAC2L (distal membrane arm assembly component 2 like)
- KCTD6 (potassium channel tetramerization domain containing 6)
- PYGM (glycogen phosphorylase, muscle associated)
- RPE (ribulose-5-phosphate-3-epimerase)
- ZNF600 (zinc finger protein 600)
- ANKRD12 (ankyrin repeat domain 12)
- RWDD3 (RWD domain containing 3)
- ABHD17A (abhydrolase domain containing 17A, depalmitoylase)
- CRLF1 (cytokine receptor like factor 1)
- DOHH (deoxyhypusine hydroxylase)
- ZSWIM7 (zinc finger SWIM-type containing 7)
- CALB2 (calbindin 2)
- PIGO (phosphatidylinositol glycan anchor biosynthesis class O)
- C2CD3 (C2 domain containing 3 centriole elongation regulator)
- DUS4L (dihydrouridine synthase 4 like)
- ABCC9 (ATP binding cassette subfamily C member 9)
- ANAPC11 (anaphase promoting complex subunit 11)
